# 5-Azacytidine_NCI-H23

Organism: Homo sapiens
Source: Harmonizome dataset Tahoe Therapeutics Tahoe 100M Perturbation Atlas
Set type: drug perturbation
Association: gene-drug perturbation associations by differential expression of gene following drug perturbation
Measurement: gene expression by RNA-seq

5-Azacytidine perturbation in NCI-H23 cell line (Tahoe Therapeutics)

Increased expression (100):
TXNRD1, HSP90AB1, KPNA4, TPM3, PABPC1, JMJD1C, MCL1, EEF2, ERRFI1, AKAP12, XPOT, CSNK1A1, ZCCHC7, RAB7A, BIRC6, AFF4, GFPT1, HSPA9, ADAM17, SFPQ, SCD, SLC2A3, HIVEP2, SMG1, SIPA1L1,
ZFC3H1, CCNL1, IPO7, COPA, SESN2, CSDE1, GARS1, HNRNPA1, DNAJC5, NFAT5, NPM1, MYH9, PFDN2, BRD4, NCKAP1, NUP58, CLTC, ATF6, EIF4B, PCBP2, RPL41, SRRM2, MTHFD1L, ANKRD36, SND1,
ZNF638, CNBP, EEF1A1, ITGB1, HUWE1, CUL3, DENR, UAP1, GNAI3, EXT1, MSN, ENO1, ZZZ3, NOTCH2, KDM2A, UBR4, SMAP1, WNK1, JAK1, RSF1, DLGAP3, YWHAZ, UBC, PPME1, SARS1,
POLR2B, TAX1BP1, WSB1, AGAP1, ANO6, PPP3CA, GIGYF2, ITSN2, CTNNA1, SERPINA2, MTHFD2, PREPL, GBE1, SLC4A7, YWHAG, TLN1, USP47, VMP1, BNIP3L, PRPF8, BZW1, RB1CC1, BCLAF1, KDM7A, RPL3

Decreased expression (100):
GAPDH, PTMA, TMSB10, GRAMD1B, PDE4D, HSPA5, GNAS, THSD4, YBX3, AHNAK, RPL35A, HSP90AA1, TRIO, RPL12, RPLP1, NCOA7, VIM, RPL23, RAD51B, RPS19, IGF1R, PDE10A, TANC2, ACTG1, EIF2AK2,
ANKRD28, RPS8, HSP90B1, TFPI2, PHLDB2, STAT1, ADGRG6, FTL, CSGALNACT1, RPS21, TOP2A, SMAD3, BASP1, HMGA2, FCHSD2, KCNQ5, ZMYND8, SSH2, FNDC3B, RPL38, RPL19, PFN1, PITPNC1, TMEM165, GNB1,
VCL, KRT18, EML4, RPL34, RACK1, RBM39, SMCHD1, RPL5, BMP5, RPL11, MT2A, RPL13A, RPL32, DNAJA1, RPS29, SMYD3, NCOR1, ARB2A, NFIA, MYL12A, RIMS2, ETV6, RPS27, TAS2R14, RPL36,
RRM2, PARP14, EXOC4, NAP1L1, NHS, NME2, RPL31, MED13L, ERO1A, SHANK2, CCND1, NUCKS1, SENP6, AP1S3, RPL26, DENND1A, H1-0, PGK1, UBB, PNISR, RPL18, ATXN1, PSMA7, TPI1, IFIH1
